# CPC012 VCAP 6H-np-000732-10.0

Organism: Homo sapiens
Source: Enrichr library LINCS L1000 Chem Pert
Set type: genes differentially expressed after treatment with a drug or compound
Resource: https://clue.io/

Up-regulated or higher (94):
- AAGAB (alpha and gamma adaptin binding protein)
- ADH5 (alcohol dehydrogenase 5 (class III), chi polypeptide)
- ADM (adrenomedullin)
- AK2 (adenylate kinase 2)
- AKIRIN2-AS1
- AKR1A1 (aldo-keto reductase family 1 member A1)
- ANKRD12 (ankyrin repeat domain 12)
- APOF (apolipoprotein F)
- ARHGEF17 (Rho guanine nucleotide exchange factor 17)
- ASB4 (ankyrin repeat and SOCS box containing 4)
- BAHCC1 (BAH domain and coiled-coil containing 1)
- BAIAP3 (BAI1 associated protein 3)
- BAZ2A (bromodomain adjacent to zinc finger domain 2A)
- BCLAF1 (BCL2 associated transcription factor 1)
- BTG4 (BTG anti-proliferation factor 4)
- BTK (Bruton tyrosine kinase)
- BUB1 (BUB1 mitotic checkpoint serine/threonine kinase)
- CA6 (carbonic anhydrase 6)
- CACNB2 (calcium voltage-gated channel auxiliary subunit beta 2)
- CASKIN2 (CASK interacting protein 2)
- CCDC144A (coiled-coil domain containing 144A)
- CCND2 (cyclin D2)
- CCR1 (C-C motif chemokine receptor 1)
- CD80 (CD80 molecule)
- CD81 (CD81 molecule)
- CGGBP1 (CGG triplet repeat binding protein 1)
- CHD3 (chromodomain helicase DNA binding protein 3)
- CHMP4A (charged multivesicular body protein 4A)
- CLCNKB (chloride voltage-gated channel Kb)
- CLN3 (CLN3 lysosomal/endosomal transmembrane protein, battenin)
- CLN5 (CLN5 lysosomal BMP synthase)
- COX7C (cytochrome c oxidase subunit 7C)
- CREBBP (CREB binding lysine acetyltransferase)
- CRX (cone-rod homeobox)
- CUL9 (cullin 9)
- CXCR4 (C-X-C motif chemokine receptor 4)
- CYP2R1 (cytochrome P450 family 2 subfamily R member 1)
- DBP (D-box binding PAR bZIP transcription factor)
- DIMT1 (DIM1 rRNA methyltransferase and ribosome maturation factor)
- DKC1 (dyskerin pseudouridine synthase 1)
- DLD (dihydrolipoamide dehydrogenase)
- DLEC1 (DLEC1 cilia and flagella associated protein)
- DPF2 (double PHD fingers 2)
- DSP (desmoplakin)
- EHD1 (EH domain containing 1)
- EIF1AX (eukaryotic translation initiation factor 1A X-linked)
- ELK4 (ETS transcription factor ELK4)
- EP300 (EP300 lysine acetyltransferase)
- EPS8 (EGFR pathway substrate 8, signaling adaptor)
- ERVMER34-1 (endogenous retrovirus group MER34 member 1, envelope)
- FAM234B (family with sequence similarity 234 member B)
- GBE1 (1,4-alpha-glucan branching enzyme 1)
- GFUS (GDP-L-fucose synthase)
- GPRASP3 (G protein-coupled receptor associated sorting protein family member 3)
- GRB7 (growth factor receptor bound protein 7)
- IL16 (interleukin 16)
- IPPK (inositol-pentakisphosphate 2-kinase)
- ITFG2 (integrin alpha FG-GAP repeat containing 2)
- ITGBL1 (integrin subunit beta like 1)
- KAT7 (lysine acetyltransferase 7)
- KHDRBS3 (KH RNA binding domain containing, signal transduction associated 3)
- KIF17 (kinesin family member 17)
- KLHL27 (kelch like family member 27)
- KNOP1 (lysine rich nucleolar protein 1)
- KRT5 (keratin 5)
- LOX (lysyl oxidase)
- MDN1 (midasin AAA ATPase 1)
- MRPL12 (mitochondrial ribosomal protein L12)
- NCAPD2 (non-SMC condensin I complex subunit D2)
- NDUFS3 (NADH:ubiquinone oxidoreductase core subunit S3)
- NFKBIB (NFKB inhibitor beta)
- NPRL3 (NPR3 like, GATOR1 complex subunit)
- NR0B1 (nuclear receptor subfamily 0 group B member 1)
- NRXN2 (neurexin 2)
- PDE6G (phosphodiesterase 6G)
- PEBP1 (phosphatidylethanolamine binding protein 1)
- PLA2G2E (phospholipase A2 group IIE)
- PLS1 (plastin 1)
- PNLIPRP2 (pancreatic lipase related protein 2 (gene/pseudogene))
- PODNL1 (podocan like 1)
- PPP1R7 (protein phosphatase 1 regulatory subunit 7)
- PRR5 (proline rich 5)
- PRY (PTPN13 like Y-linked)
- PSMB10 (proteasome 20S subunit beta 10)
- PUM2 (pumilio RNA binding family member 2)
- RAB3GAP2 (RAB3 GTPase activating non-catalytic protein subunit 2)
- RB1 (RB transcriptional corepressor 1)
- RPL23AP7 (ribosomal protein L23a pseudogene 7)
- SGF29 (SAGA complex associated factor 29)
- SLC25A4 (solute carrier family 25 member 4)
- SNHG20 (small nucleolar RNA host gene 20)
- SRCAP (Snf2 related CREBBP activator protein)
- TMEM144 (transmembrane protein 144)
- ZNF365 (zinc finger protein 365)

Down-regulated or lower (59):
- ACTL7A (actin like 7A)
- ADARB1 (adenosine deaminase RNA specific B1)
- ADCY2 (adenylate cyclase 2)
- ADSS2 (adenylosuccinate synthase 2)
- AQP4 (aquaporin 4)
- ARHGAP35 (Rho GTPase activating protein 35)
- ASGR2 (asialoglycoprotein receptor 2)
- AVEN (apoptosis and caspase activation inhibitor)
- AZGP1 (alpha-2-glycoprotein 1, zinc-binding)
- BARX2 (BARX homeobox 2)
- BEX4 (brain expressed X-linked 4)
- CACNG4 (calcium voltage-gated channel auxiliary subunit gamma 4)
- CACNG5 (calcium voltage-gated channel auxiliary subunit gamma 5)
- CCDC33 (coiled-coil domain containing 33)
- CCDC40 (coiled-coil domain 40 molecular ruler complex subunit)
- CCNH (cyclin H)
- CDC25A (cell division cycle 25A)
- CEP72 (centrosomal protein 72)
- CEP85 (centrosomal protein 85)
- CHL1 (cell adhesion molecule L1 like)
- CHRNA5 (cholinergic receptor nicotinic alpha 5 subunit)
- CR2 (complement C3d receptor 2)
- CRTAP (cartilage associated protein)
- CTDP1 (CTD phosphatase 1)
- CTNND1 (catenin delta 1)
- DECR2 (2,4-dienoyl-CoA reductase 2)
- DTNB (dystrobrevin beta)
- EID1 (EP300 interacting inhibitor of differentiation 1)
- EIF3M (eukaryotic translation initiation factor 3 subunit M)
- ESRRA (estrogen related receptor alpha)
- FRS3 (fibroblast growth factor receptor substrate 3)
- GINS1 (GINS complex subunit 1)
- GP2 (glycoprotein 2)
- HFE (homeostatic iron regulator)
- HLA-DRA (major histocompatibility complex, class II, DR alpha)
- IFT81 (intraflagellar transport 81)
- IL6ST (interleukin 6 cytokine family signal transducer)
- ITSN2 (intersectin 2)
- KIAA0509
- KLHL11 (kelch like family member 11)
- LILRB3 (leukocyte immunoglobulin like receptor B3)
- LONRF3 (LON peptidase N-terminal domain and ring finger 3)
- MAN2B1 (mannosidase alpha class 2B member 1)
- MYO10 (myosin X)
- NPEPL1 (aminopeptidase like 1)
- PDE4DIP (phosphodiesterase 4D interacting protein)
- PKLR (pyruvate kinase L/R)
- PREPL (prolyl endopeptidase like)
- PRKACA (protein kinase cAMP-activated catalytic subunit alpha)
- RAB11B (RAB11B, member RAS oncogene family)
- RPA1 (replication protein A1)
- RREB1 (ras responsive element binding protein 1)
- SOX11 (SRY-box transcription factor 11)
- UTP25 (UTP25 small subunit processome component)
- WASF3 (WASP family member 3)
- ZSCAN12 (zinc finger and SCAN domain containing 12)
- ZSCAN16 (zinc finger and SCAN domain containing 16)
- ZYX (zyxin)
- ZZEF1 (zinc finger ZZ-type and EF-hand domain containing 1)
